# CPC006 SW620 6H-chemistry 1571-44.4

Organism: Homo sapiens
Source: Enrichr library LINCS L1000 Chem Pert
Set type: genes differentially expressed after treatment with a drug or compound
Resource: https://clue.io/

Up-regulated or higher (40):
AASS, ADRB2, APBB2, ARID4B, ASMT, ASPN, ATP8A2, BTF3P11, CACYBP, CYLD, DENND3, DICER1, DNAH3, DNAI2, DRAM1, EP400, FBXO9, FGFR4, FRMPD1, GPR161, HESX1, HUS1, KLHL26, KRIT1, LAMB4,
LINC01565, LOC100508797, ME2, NEU2, NR0B2, OGT, PRPF4, PTK2B, PTMA, SIGLEC8, TGFB2, UBR7, UGDH, ZNF512B, ZWINT

Down-regulated or lower (18):
ABCC3, ACO2, ACSF2, APEH, BABAM2, CACNB1, CD40, CHCHD7, CPS1, CRB1, CSGALNACT2, DDR2, DNPH1, FKBP1A, GGPS1, GRIN1, KIR3DL1, TNFRSF4
